Organism: Mus musculus
Source: Enrichr library RNAseq Automatic GEO Signatures Mouse
Set type: genes differentially expressed between conditions of a GEO RNA-seq study

Up-regulated or higher (250):
Acp5, Adam10, Adgre5, Adipor1, Ahnak, Alas2, Aldh1a1, Anxa6, Arhgap45, Arhgdib, Arpc5, Atad2, Atp6v1g1, B2m, Bag1, BC017158, Bnip3l, Bpgm, Btf3, Btg1, Capza1, Carhsp1, Cast, Ccdc107, Ccndbp1,
Cd24a, Cd3g, Cd9, Cdyl, Clec2d, Clic1, Cnbp, Coro1a, Cox7a2l, Crlf3, Scp2, Ctla2a, Ctss, Dgka, Dock2, Eef1a1, Eef1b2, Eef1g, Ehbp1l1, Eif3e, Eif3h, Elf1, Elf2, Epb41, Esyt1,
Ezh2, Fam107b, Fam220a, Fau, Fech, Ftl1, Gabarapl2, Ghitm, Gimap7, Gm10275, Gm13394, Gm15500, Gm15501, Gpx1, Gvin2, Gvin4, H1f2, H2-D1, H2-K1, H2-T22, H2-T23, H2az1, H2bc4, H3f3a, Hba-a1,
Hbb-bs, Hbb-bt, Hcls1, Hnrnpf, Hycc1, Ighm, Ikzf1, Inpp5d, Irgm1, Isca1, Itm2b, Itpr2, Jak1, Jpt1, Knl1, Lat, Lbr, Lsp1, Lyz2, Marchf2, Mbd2, Mboat2, Mkrn1, Mob1a, Morc3,
Mpeg1, Ms4a1, Ms4a4b, Mtmr3, Myl12a, Myl12b, Myl6, Ncapd2, Ncoa4, Nphs1, Oaz1, Odc1, Ostf1, Pcna, Pfdn5, Pfn1, Plcg2, Plek, Ppp1cb, Prdx2, Prxl2a, Psme1, Ptbp3, Ptp4a2, Ptprc,
Rabac1, Rac2, Rack1, Raly, Rasa3, Rbm4, Resf1, Riok3, Rnf11, Rpa1, Rpl10, Rpl12, Rpl13, Rpl13a, Rpl14, Rpl15, Rpl17, Rpl18, Rpl18a, Rpl19, Rpl23, Rpl23a, Rpl24, Rpl26, Rpl28,
Rpl3, Rpl30, Rpl31, Rpl32, Rpl35, Rpl35a, Rpl35rt, Rpl36, Rpl36a, Rpl37, Rpl37a, Rpl38, Rpl39, Rpl4, Rpl41, Rpl6, Rpl7, Rpl7a, Rpl8, Rpl9, Rplp0, Rplp1, Rplp2, Rps10, Rps11,
Rps12-ps3, Rps13, Rps14, Rps15, Rps15a, Rps16, Rps17, Rps18, Rps19, Rps2, Rps2-ps10, Rps20, Rps21, Rps24, Rps25, Rps26, Rps27, Rps27a, Rps28, Rps29, Rps3, Rps3a1, Rps4x, Rps5, Rps6,
Rps7-ps3, Rps8, Rps9, Rpsa, Rpsa-ps10, Rsad2, S100a10, Sec61g, Sell, Serf2, Serinc3, Serp1, Sh3glb1, Shisa5, Slc16a10, Gda, Slc25a37, Slc25a39, Smc4, Smox, Snca, Sp3, Srgn, Stk17b, Stom,
Syf2, Taldo1, Tent5c, Tlk1, Tmed2, Tmpo, Tmsb4x, Tomm22, Top2a, Tpm4, Tpt1, Trbc1, Trim56, Ttc7, Txnip, Ubb, Ube2l6, Uba52, Ucp2, Uimc1, Use1, Vim, Vsir, Ybx3, Zc3hav1

Down-regulated or lower (250):
Bsn, Tceal5, Plxna2, Prkce, Srgap3, Bace1, Neto1, Cacnb4, Slc12a5, Ntrk2, Cdk5r1, Dclk1, Zmat3, Slitrk3, Slc6a17, Atp1a3, Grik3, Akap6, Plekha5, Lonrf2, Dlg3, Dzank1, Gria1, Zfp804a, Mapk10,
Fam107a, Celf4, Gm42715, Jakmip2, Epha5, Septin3, Pcdhac2, Ntrk3, Efr3b, Cpne6, Gm38393, Rab6b, Rgs8, Setd7, Kif3a, Lsamp, Chgb, Arpp21, Tcaf1, Prrt2, Enah, Arhgef9, Zfp462, Chic1, Snap25,
Hrh3, D630045J12Rik, Adarb1, Trim2, St8sia3, Adcyap1r1, Spock2, Ncam1, Ptprt, Kcna1, Slc7a10, Myt1, Cadm1, Negr1, Kif21a, Pclo, Ctnnd2, Spry3, Map1a, Rasgrf1, Tubb4a, Kmt2b, Rph3a, Nova2, Syp,
Rims3, Per3, Utp14b, Pcsk2, Gad2, Kcnd2, Anks1b, Plekhh1, Kcnn3, Map3k12, Ids, Bri3bp, Vamp2, Camk2n1, Slc16a7, Ago3, Dnal1, Nalf1, Mmp16, Nrcam, Caln1, Gnao1, Nrxn3, Cdr1, Dock4,
Pcp4, Ppargc1a, Cdkl5, Ndrg3, Mdga2, Nefl, Epha4, Slc1a2, Ahcyl1, Oscp1, Cacna1e, Zfhx2, Gabrb3, Rnf112, Onecut2, Phactr1, Pak5, Inpp4a, Syngap1, Diras1, Slc24a2, Adcy1, Smim17, AI593442, Ube2ql1,
Rtl1, Lrrc58, B3gat1, Gabbr1, Prmt8, Nedd4l, Rgs7bp, Syt1, Cplx1, Sst, Tmem63c, Cdh8, Astn1, Slitrk5, Nlgn3, Nrxn1, Htr2c, Pkp4, Gria2, Brsk2, Spock1, Nyap2, Adam22, Trim9, Jakmip3,
Mapt, Ankrd52, Map1b, Ptprd, Gramd1b, Pnma8c, Ywhag, Tppp, Dixdc1, Kif5a, Auts2, Dnm3, Gnal, Cntn1, Scrt1, Scn2b, Mtss2, Dbndd2, Nrsn1, Pitpnm3, Lrrc4c, Dpp6, Pgam1, Efnb3, Snhg11,
Ogdhl, Arhgap32, Fam163b, Gabra4, Dpysl2, Ppp2r2c, Napb, Sv2a, Nav1, Hrk, Pak3, Myt1l, Stx1b, Ank2, Tanc2, Wdfy3, Grm1, Camk4, Kcna2, Opalin, Atp2b2, Ndrg4, Atp2b3, Fbxl16, Tenm4,
Adgrl1, Pcdh10, Pde10a, Arf3, Gabrb2, Ank3, Ina, Gpr158, Gabra1, Scn1a, Atp1b1, Ctnnd1, Gpr37, Syt11, Dock3, Gria3, Grm3, Ttyh1, Gjd2, Zfhx3, Sertad4b, Amer3, Klf13, Srrm4, Fat3,
R3hdm2, Rab3c, Ralgps1, Cdk15, Klf9, Igsf11, Syndig1, Raph1, Celf5, Faim2, Magi1, Gpm6b, Snap91, Scn2a, Rcan2, Mrtfb, Cttnbp2, Kif5c, Adam23, Arhgap35, Kcnq3, Luzp1, Cnnm1, TMEM28, Nav2

Gene set: Bnst Social Defeat Csds GSE122840 3
Study: GSE122840
